CPC003 HCC515 24H-suloctidil-10.0
Homo sapiens, Enrichr library LINCS L1000 Chem Pert

Set type: genes differentially expressed after treatment with a drug or compound
Resource: https://clue.io/

Up-regulated or higher (160):
HNF4G, CBLL1, POLE2, BTF3P11, CCKAR, ITGA4, UBQLN2, FRS2, KAT8, NABP1, CFH, ABI2, FOXF1, BATF, STK10, LOXL3, PKP3, EDEM3, DTL, NAXD, JUN, MELK, CAPG, SYNGR3, CLEC4A,
SYK, GJA9, EPOR, ACP2, DSE, PARD3, GTF2H2B, CDK4, FAM53C, ABCA4, ARHGAP28, C5, PHKB, HTR5A, IKZF1, AKR1C2, IFNAR1, POLD4, DNAJC9, HDC, CAPRIN1, RAP1GAP, EIF4E, DMWD, CERS4,
CYP1A2, TAOK1, CAPN10, ESR1, ETV2, TRIM13, COPS7A, ASRGL1, RPA2, ITPR1, HLTF, DDX18, KIAA0753, PCDH1, CALU, ANP32A-IT1, HMX1, CST8, ATP6V1C1, DICER1, DHRS7, PMM2, CRBN, TMEM39B, LOXL1,
DPM2, LMO4, CCL25, CRTAP, PSMB5, C11ORF48, FGFR4, APOBEC3B, DSG2, HIGD1B, CNTN1, COL1A1, ABL1, SLC27A3, HIGD2A, CCDC30, DNMT3L, ARHGEF3, HLA-C, NOTCH1, HSD17B11, XK, ARID5B, AMDHD2, JPT2,
C2orf68, AGO2, PLCE1, ULBP1, FSCN1, ADCYAP1, CEP76, HADH, CLPX, MNAT1, CACNA1D, ACTG1, THAP11, NR3C1, AKR1A1, CPD, ANGPT2, FBN1, PRKAG2, CBFA2T2, OSBPL7, CREB1, ELAVL1, TBC1D1, CHRNG,
CCR9, CDHR1, HIVEP1, DENND2D, ATP1B1, TAX1BP1, ERLIN1, EEF1E1, EZH1, XPNPEP2, DCTD, PNLIPRP2, PTK2B, NPR1, FFAR2, APOBEC3A, CDH3, PDLIM4, AQP1, CDC20, SCCPDH, ATP6V0E1, EP400, GTSE1, CAV2,
AK2, SDHAF3, AKIRIN2-AS1, LOX, PROS1, RTN3, EPB41L3, HLF, TKFC, ENDOU

Down-regulated or lower (178):
ABCD1, ABHD5, ACSBG1, ACTA1, ACTB, ADAM18, ADAM3A, ADAMTS7, ADAMTS9, ADCK2, ADCY1, ADCY2, ADGRE3, ADRB2, AGER, AGGF1, AKR1C1, AKTIP, ALAD, AMD1, AMH, ANAPC5, ANGEL2, ANKHD1, ANKLE2,
ANO10, ANXA11, AOAH, API5, APOA1, APRT, ARL1, ARTN, ASGR1, ASS1, ATP6V1D, ATP8B4, ATRX, AURKA, AVEN, BABAM2, BBLN, BCL6, BCL7A, BCLAF1, BEND5, BRAP, CACNA1I, CACNG1, CALD1,
CALM1, CALU, CAPNS1, CAPRIN1, CASK, CASP10, CCDC81, CD164, CD55, CD68, CDC14A, CDC16, CDC27, CDKL5, CDKN2D, CES1, CES3, CETP, CHD9, CHST3, CIAO3, CLSTN1, CNOT4, COL10A1, COL16A1,
COL18A1, COL4A6, COPE, COX5B, COX6A1, CRB1, CSGALNACT2, CTDP1, CTDSP1, CTNNA1, CYP1A1, CYP2C9, DAXX, DCAKD, DEGS1, DHRS7B, DNASE2, DOT1L, DRAM1, DTNA, DUSP3, EED, EGFR, EID1, ESRRA,
EXOG, FBXW4P1, FH, FKBP14, FOLH1, FXYD3, FXYD7, GABRG2, GMIP, GML, GPM6A, GPRASP3, GPX7, GRM8, GUCY1A2, H2AC4, H2AC6, H2AC8, HAT1, HAX1, HBB, HLA-DMA, HMGB3P1, HMGCS1, HROB,
IARS2, IDH3G, IGF2R, IGFALS, IKBKE, IL1B, INHBE, JMJD6, LINC00574, LINC01565, LRRC41, LSR, MIF, NEU2, NFATC4, NFIB, NFX1, NR2E3, NR4A3, NRP1, NUDT21, OXCT1, PAFAH1B3, PDE4DIP, PHC1,
PIGB, PMS2P3, POP4, PRKACA, PTPN21, PTPRC, PUF60, PVR, QTMAN, RAB27A, RAB5IF, RABEPK, RASA1, RNH1, RNMT, RPL39L, RRN3, SACK1E, SNX6, STAT5B, TGFBR2, TRAM2, TSLIG2, UGDH, ZNF821,
ZNF83, ZNF862, ZSWIM1
